# BRD-A19500257_geldanamycin_HS578T_3_h_0.37_um

Organism: Homo sapiens
Source: Harmonizome dataset LINCS L1000 CMAP Signatures of Differentially Expressed Genes for Small Molecules
Set type: small molecule perturbation
Association: gene-small molecule associations by differential expression of gene following small molecule perturbation
Measurement: gene expression by L1000 assay

Increased expression (76):
1060P11.3, A2M, ADA2, AQP3, ASNS, ATF3, ATP6V0E2, BAG3, C4BPA, C6orf62, CACYBP, CD200, CEACAM6, CHORDC1, CP, CYP4B1, DDIT3, DDIT4, DNAJA1, DNAJB1, DNAJB2, DNAJB4, DNAJB9, EYA2, FBXO11,
FGFR2, GPM6B, HERPUD1, HLA-DQA1, HMOX1, HSP90AB1, HSPA1A, HSPA5, HSPA6, HSPA8, HSPD1, HSPE1, HSPH1, IGHD, IGHM, IGKV1-5, IGKV3-20, IGKV4-1, IGL, IGLJ3, IL6R, JMJD6, JUN, KRT5, LOC100505650,
MAP2K5, ME1, MT1E, MT1X, MTSS1, MUC16, NETO2, PIK3R1, PTPRZ1, RETREG1, RGS1, RGS2, RPS11, SAT1, SELENOW, SFTPA2, SFTPC, SLC2A3, SLC4A4, SPR, TFPI2, TREM1, TSPAN13, TSPYL5, TUBB2A,
WFDC2

Decreased expression (82):
MGP, TNFRSF21, CD1E, VCAM1, LAMA3, KAZN, ESR1, CD36, IGF2BP3, EMX2, BHLHE41, DLC1, SERPINE2, DEPTOR, AREG, S100P, TNNT1, DKK1, STAR, PDZK1, TMEM158, ZMYM2, ALDH1A3, AKR1C3, SCGB2A1,
CCNF, SOBP, TIPARP, FHL1, DHRS2, TACSTD2, IGF1, PRSS2, MAP7, ADIPOQ, VGLL4, ASS1, EREG, AMIGO2, STC1, ZHX2, RHOBTB3, CLIC3, PRSS3, HOXA5, WASHC4, DHCR24, CXCR4, AZGP1, CDH11,
FABP4, HES1, MSLN, BLNK, SCG5, NOTCH2, HOXC6, NPY1R, IER3, COQ8A, GREB1, ORC1, MGLL, RBP1, FOSL1, ADRB2, FZD7, C1R, MMP7, CPE, NFKBIA, TFF1, MAFF, EEF1A2, LGR5,
TXNIP, SFRP1, CXCL12, FST, SERPINA1, PEG3, TNFRSF11B
